Organism: Homo sapiens
Source: Enrichr library LINCS L1000 Chem Pert
Set type: genes differentially expressed after treatment with a drug or compound
Resource: https://clue.io/

Up-regulated or higher (189):
AAK1, ABI2, ACD, ACO2, ACSL1, ACTG1, ACTL7A, ADIPOR2, ADNP, AFF1, AKR1C2, AKT2, ALDH1L1, ALOX5AP, ANAPC5, ANK1, ANXA2P1, ANXA2P2, AP3B1, AP3S2, APOE, APRT, ARHGAP33, ARID4B, ARSD,
ASCL1, ATF2, ATP1B1, ATP6V1G1, ATXN10, BABAM2, BAG3, BIN3, BRD3OS, CA3, CACNA1D, CALU, CAPN10, CBLL1, CCDC86, CCDC91, CCHCR1, CCNA2, CCND2, CDC25B, CDH8, CDS2, CLPX, CMAS, CRH,
CRYZ, CYP2A7P1, CYP2E1, DAPK1, DBI, DBP, DCAF11, DCAF6, DEFB1, DENND2A, DGCR6L, DLGAP2, DNMT1, DNMT3L, DST, DTX2, DUSP22, DYNC1LI2, EBP, ECHDC2, EI24, EIF3A, ELP4, EPOR, ESF1,
ESM1, ETV2, EVI5, EYA2, FASTKD2, FBN2, FCN1, FOXN3, FRS2, FSD1, FZD9, GABPB1, GART, GCLC, GGCX, GJD2, GNL3L, GREM1, GTF3C5, H1-10, H3C3, HBB, HERC5, HIC2, HOXC5,
HRH1, HUS1, ICAM2, IDUA, IFNW1, IFRD1, IFT122, IFT74, IFT81, IGF1R, IGHM, IL13RA1, IL16, IL22RA1, INPP5B, INPP5D, IQCK, ITGAV, ITGB1BP1, ITPR1, ITSN1, JAG2, KAT8, KCNA6, KCND2,
KCTD7, KIAA0894, KIFC3, KLHL20, L1CAM, LAMB4, LHFPL2, LOC440434, MAPRE3, MARS1, NOX4, NPAS1, NPHS1, NR0B1, NR0B2, NR1H2, NR4A3, NRXN2, NSUN5, NTRK1, NUP214, NVL, OGFRL1, OPRM1, OXA1L,
P4HA2, PACSIN3, PNP, PPFIBP2, PPIA, PRDM5, PRPH, PRR14, RAD50, RELB, RERGL, RFC5, RIPOR1, RREB1, RSU1, SFRP1, SLC26A1, SYNRG, TAF1A, TALDO1, TANC2, TAPBPL, TAX1BP1, TBC1D1, TCF12,
TCP11L1, TCTA, TGM3, TIMP3, TJP1, TMEM39A, TMT1A, TP53, TXNRD1, VCL, WSB1, YME1L1, ZNF430, ZNF451

Down-regulated or lower (307):
PTGDR2, MRGBP, GNPDA1, ELF5, ATP5MJ, ARHGEF2, GPAA1, COX5B, ARL1, EGFR, ACTG1, YJU2, CHMP1B, CDK2, ESR1, PIGB, TOR1A, FERMT2, DCAKD, GPER1, GFRA2, LAGE3, RPN1, HNRNPC, CCPG1,
ATP2C1, CD86, POU2F1, FPGT, GPX7, MELK, ARSB, FXYD3, ZC2HC1C, ALOX5, TIMM17B, SLC35F6, CTBS, ELOVL5, BCL2L1, H2BC5, FXYD5, ACRV1, GAS7, APAF1, HAMP, GNAS, SERPINB3, CRLF2, BCL6,
HFE, ASNS, CLDN9, CARMIL1, RUVBL1, ABHD2, TIMM9, GTPBP4, DAXX, NUSAP1, FKBP6, CRK, DBN1, CHIC2, COL4A6, SLC2A9, FRAT2, STAT5B, AP1M2, DEPDC5, AP4S1, APC2, H2AC8, CDC42EP2, AKR1C1,
ABCD1, DNAJC1, ACTB, DPP6, GABPB1, EIF3M, CNN3, ARF1, ALOX12, BPI, EED, ZNF862, TEDC2, ADAMTS2, ADCY2, ARHGAP25, EIF4EBP1, CDC16, DOK4, DUSP3, CACFD1, URI1, GPR25, ARMCX5, LINC01565,
ANXA3, SPEN, CALR, ARMC8, OXCT1, CENPC, ARHGEF40, IL1B, CFLAR, SLC38A2, CLIC3, C7, ANO10, FRAT1, APP, ANXA5, WASF3, RNASEH2A, BCAT1, ARHGAP26, NOSIP, SLC37A4, PPIL2, FAM149B1, CDH18,
CIAO3, CDKN2D, GYG2, AHNAK, COPE, RBM15B, FKBP15, CDKL5, ANKHD1, CYP2C9, FAM215A, DEGS1, ADGRE3, EXTL3, HMGCS1, ARIH2, BACH1, CLPTM1, CHST3, BGN, SMC4, BOP1, ADCY1, ARL2, CYP3A43,
CYP19A1, GTF2A1, AQP1, CHMP6, MRM2, CETP, FUBP1, CDC14A, GLP2R, CYP2D6, EIF4E2, ERI2, BSPRY, CD47, FIRRM, GIP, ASB1, AKT1, FOLH1, CDK14, BMPR2, DTNB, NENF, GABRA5, TMEM242,
MYL9, EPS8L2, CNIH1, DICER1, CNOT4, AMBRA1, CNPY2, ARRB2, DNAJC9, LSR, GOLGA7, CHRNA4, FAM13A, BET1, ATP8B4, BABAM2, ESRRA, ANKRD55, UBE3B, ARHGDIB, GDF2, AMH, GPATCH3, GRK3, SGF29,
ASIC2, ADRB2, CALM1, COL11A2, ARMC9, ATP6AP2, FGF18, EPO, BCR, CDK17, ASTN1, FBXO9, H2AZ2, EPHA4, ANKLE2, APPBP2, TRAM2, KIF14, AAK1, DHRS2, CDC123, RNMT, SATB1, GFI1B, PPP1R13B,
FN3KRP, ALOX12B, EXOSC4, FAM50A, ELAVL3, H2BC9, SACK1E, COA1, GDI2, GABRG2, RNH1, ANXA11, FGFR2, LDB3, TFDP1, GRN, CTTN, FBXW4P1, CENPA, CEP72, DDX5, HGF, EGFL6, GUCY1A2, ATP4A,
COL10A1, GMPR2, CDC40, IKBKE, FOXO1, GORASP2, CASP10, THAP11, ADAM5, COBLL1, GK, FGF5, PSME2, CHD9, DDOST, TGFBR2, AMD1, ALAD, ATP6V1D, PTPN21, HCN2, ANKRD36BP2, SH3BP5, GGTLC2, CHI3L1,
DGKA, CD59, CD84, GUCA2B, ADCY10, ZNF83, DSCC1, ASXL1, CROCC, GRAMD1C, ARFIP1, RALGDS, PTPRC, ACOT13, DDX18, CALML4, ELMO1, EML3, KIFBP, CES3, DYNC1H1, BTN3A1, RRP8, MAB21L4, GRIA3,
HLA-DMA, COL5A1, IARS2, HROB, GNB3, GMIP, H2AC6

Gene set: CPC006 A375 24H-bms-536924-11.1
